Organism: Homo sapiens
Source: Harmonizome dataset LINCS L1000 CMAP Chemical Perturbation Consensus Signatures
Set type: small molecule perturbation
Association: gene-small molecule associations by differential expression of gene following small molecule perturbation
Measurement: gene expression by L1000 assay

Increased expression (207):
TIMP1 SPAG7 CFB FLOT1 BCKDHA NUP88 TBCB IGFBP6 PIP SPAG6 CD226 IL36G BRMS1 DDAH2 FUZ PTPN6 UCP2 ARAP1 H2BC14 PANX1 IRGQ HCN2 GP2 WDR46 AZGP1
GALNT10 STATH FTSJ1 CD19 AVL9 RSF1 MMP10 MMS19 DDX41 TNIP2 PROS1 FIBP ADCY9 MC1R GBF1 HPSE2 CRABP2 NNMT HHAT KRT14 TNNT3 IFNA6 BCCIP KRT16 FES
NOL10 SGK1 ITPKC GOT2 PMF1 TRIP6 PCBP4 HSD17B8 WDR18 WNT11 KRT17 HSPB8 LASP1 AMOTL2 CCDC28B CCL24 GNAT2 ITGA4 AGTR1 CXCL14 TRPC3 PRAF2 KRT75 KALRN TFE3
PFKM SELL RCAN2 PSMC5 ARAF ABHD2 PARL CLNS1A THNSL2 ERC1 CUTA PRB3 KCNK15 DCAF1 UBAP2L UXT MLEC RGR PPL EHD2 GUCY1A2 WSB2 SNTB1 NPR2 OGFOD1
NEUROG1 RASIP1 GOLIM4 MAP4K2 SPANXD CD248 SERPINH1 EXTL3 RAB1B GMEB2 SOX12 IL37 IL3 EMP3 PDCD11 PAOX CX3CR1 STAT6 ALG8 SIX1 MACF1 TRO PPRC1 TENM4 PPM1G
UBXN1 NISCH PRR4 CXCR4 DPYS MAGED2 ACADL ASCC3 FBXW10B PTPRT P2RX7 TNNI1 CUEDC2 VOPP1 MTRR GRM8 HYAL1 SEC24C BAG1 WFDC2 PRICKLE3 MVP PCBD1 PCOLCE SRR
ARHGEF5 NLGN1 AEN PPP2R3A ENDOD1 IFITM2 VWF RYR1 CDC14A PLAT EMID1 NCOA2 CCL21 KRT4 CCL19 ADGRA2 DMAC2 STAT5A BHMT2 PELP1 SSRP1 F2RL2 MAP4K1 GPR68 ILRUN
GTF3C2 CSNK2B MED12 PRDM16 LMNA RRBP1 RTN2 RHOBTB3 HTATSF1 BICD2 TBC1D16 SACS P3H3 SLC17A3 PSEN2 PPA1 TGM4 SOCS3 ABLIM3 HDAC6 TIMM23 ATP2A1 AHNAK2 LIMA1 ERAP1
ABCB4 HNRNPAB IQSEC3 TLR2 EGFR TP53BP2 SIX2

Decreased expression (198):
MYO5C, DENND4C, DNTT, CSGALNACT1, MEPE, BMP8A, ZBTB25, PMS2P3, STIMATE, PIAS1, RMND5A, CEP290, DTWD1, NSUN3, ANGEL1, SQOR, TUBAL3, RYR2, DPP6, KLF3-AS1, PHEX, TRIM52, GABBR1, PRR5L, EEF1AKMT3,
SLC30A3, PEX11A, ZNF589, OR7A17, SLC16A10, PARP16, BRD1, GAB1, SMOX, GAD2, RHPN1-AS1, LINS1, MAGEC2, CEBPD, PRSS3, CYP27B1, ZBTB14, ADCY6, AKAP7, ST13, SMC4, GCG, SLC25A40, PCDH9, PCBP3,
FUT9, SLC7A7, SPATA7, RAMP1, KLHL9, RNF14, NPTN, HOXD11, RPL39, GRAMD1B, H2AC25, CBFA2T2, TMEM134, ADPRM, MYD88, PAWR, PFKFB2, FOXG1, ZNF177, DBT, ZNF117, PIP4K2C, REPS1, SLC35E3, PGM5,
MRNIP, N4BP2L2, ACOT11, HTR4, GGA1, PIGB, WASHC4, MNS1, RAB11FIP2, CEP135, PI4K2A, KCTD5, NUDT11, SERF2, TTLL3, LIAS, RPS4X, HIRA, NDUFB4, NOL4, C2orf72, NHERF4, ESRP1, TAS2R1, ACTL8,
NPL, GOLGA6A, LOC155060, FBXO9, KAT6A, RWDD2A, ARL14, PCNP, COCH, MST1R, ABHD18, RPL41, CLC, AQP2, ABCG2, ALKBH1, PPP1R1A, SLC25A17, KDM7A, NR0B1, GDPD3, HOXD10, ZCCHC4, LEMD3, CHMP2B,
ATP4B, ADTRP, TANK, MTF2, LLGL2, PIP5K1B, NSUN5P1, EXO1, AOC2, ATP5F1E, POLR1HASP, ZNF235, RBMX2, LGR4, SLC28A2, PKDREJ, CDH10, C2CD2L, ECHDC1, AGO4, EFHC2, DPP8, ATP5MG, ID2, GOLGA7,
SULT1A1, GCHFR, CRISP1, LGALS3, CYP46A1, KLHL23, CHP2, RPLP1, MLXIP, ZNF75D, COG5, RNF19A, ALPG, DAPK1, CLDN15, ATP1B3, LPIN1, ZFYVE21, RPS23, ALK, CROCCP2, ZER1, CFLAR, CNTLN, CGRRF1,
DUSP8, POM121L9P, RPS13, ERGIC2, RFPL3, USP29, TSPAN8, UQCRH, TMED3, CTBS, MACROH2A1, SEC61A2, RNF13, CD1E, VAV3, GRM3, IDS, ANKH, RINT1, HHLA2, NINL, SH2D1A, ATXN7L3B

Set: BRD-K76829357
